Organism: Homo sapiens
Source: CM4AI KOLF21J CRISPRi Gene Perturbation Atlas, Harmonizome

Up-regulated genes (297):
POLR1D, SMPD2, GREB1L, KIF12, BEND3, RBM26, POU3F1, PDZD9, ITGAX, SMIM31, PLXNB1, STAT4, SIX3, RIPPLY2, PRDM7, COLEC10, MYOZ2, TPPP3, MS4A15, STAM2, MEOX2, PP2D1, SPANXB1, ACER3, KANSL2,
WDR86, DNAAF8, MINDY2, ZNF771, MYADML2, GJB3, SEL1L2, BNIP2, C9orf153, CLEC4A, GABRA4, GPR52, CDO1, MS4A12, A3GALT2, CD40, INCA1, RSPH10B2, LSM5, SPEM2, MESP1, UBE2L5, ATOH8, NRG4, GNAL,
CAPNS2, DEFB134, MROH5, SECTM1, AKAP1, CARD18, ICAM4, P2RX7, PPFIBP1, SCN10A, SAMD11, RBM24, NFIX, MAP3K8, EGFL8, ST6GALNAC1, RERGL, KIAA0930, CISH, LEUTX, PPA1, IL18, CYP27B1, H1-6, SCAMP3,
SMIM36, CDC37L1, NCCRP1, ADAMTS10, DMD, NGDN, SLC22A8, SOFU1, APLN, CARD6, CIMIP5, ABHD15, KRTAP5-11, APOL6, TEX101, SFTA2, LOC112694756, C3orf22, PADI4, ATL1, ADAM29, POFUT1, SLC1A6, ZG16, SUCLG1,
NRBF2, NBPF9, RIMBP2, ASCL3, PTS, MGAM2, BCAS1, CD74, COXFA4L3, C4orf17, PLEC, GSTA2, EPO, DENND11, BMP8B, MYBPHL, C16orf54, HBM, BBS4, CLNK, DDC, TPBG, ASIC4, HNF4A, TOPAZ1,
UQCC5, PTPN22, HTR3E, NELL1, C6orf118, PLEKHO2, ZNF534, ITPRIPL2, SLC6A4, CRYBA1, GNE, DPPA3, CFAP73, HMX1, LDB3, FZD8, LOC124906010, OPTC, DNAJB13, LPAR5, LY6G6C, UBA52, ZNF593OS, VEGFD, BRD4,
FYB1, PCDH9, TSPAN19, ARMCX5-GPRASP2, HS3ST6, KLHDC8A, OCEL1, AMDHD1, SPMAP2L, ID2, PTBP3, TSPAN16, ATP5MC1, MMP3, CLEC4D, HNF1B, NUF2, IL1R2, NXNL1, BRINP3, ATG12, WDR3, OSGEP, RHOXF2, SOX15,
NAT2, DIRAS3, SAR1B, BPIFB1, LRRC61, HIPK4, ARHGAP15, CARMIL3, ARHGAP9, PCDHA6, COL6A6, TRPV3, PDXP, SPDYE6, SOX1, LY6G6D, ANKRD13C, SIGLECL1, TMX3, SEC24D, HJV, LDHD, SRGN, OSR2, LETM1,
FCN1, HSPB6, SLC35D3, DKK2, KCNIP4, DCUN1D1, ADAM20, ALDH1A2, FAM50B, GLI3, NPLOC4, BAZ2B, TMEM201, MEIG1, SPMIP11, FAM240A, TMEM225B, SULT2B1, PGBDF, OR2AJ1, VAMP4, SYCP2, TAS2R3, CLCNKB, ACY3,
TBC1D9, LIX1, CNTF, SLC4A9, PLIN1, CYP2C19, BMX, OSGIN1, TMEM69, H2BW1, KPNA7, TDRD10, KIRREL2, IGSF22, SERPINC1, IRX5, IL5RA, PTGDR, PGAP3, TNFAIP3, FAM229A, GOLGA8T, ALG6, NOCT, SUDS3,
SHC4, SHCBP1, GCNT3, SLC2A7, TUBA3D, AGAP2, CX3CR1, PHF6, OR6F1, LCN2, LGI4, BCL2L10, NMRAL1, RLN3, MLIP, KIFC1, ZNF761, IRGM, OR5AN1, PEBP4, PRSS36, CXCR2, SH2D6, RIT1, GBX1,
EMILIN3, ATP1B2, RABGGTA, FYB2, RIN1, AAR2, MTMR4, CCK, ITGAE, TECTA, LGSN, NR1H4, BID, OR13G1, UBE2S, GBA3, EDAR, TMEM270, TRIM73, TET3, SCNN1A, ADAMTSL2

Silenced gene: C6orf62
